# CPC019 HEPG2 6H-BRD-K84091085-10.0

Organism: Homo sapiens
Source: Enrichr library LINCS L1000 Chem Pert
Set type: genes differentially expressed after treatment with a drug or compound
Resource: https://clue.io/

Up-regulated or higher (70):
GUCY1B2, CACNB2, ST6GALNAC2, LILRB3, ZNF783, NRIP3, KCNJ12, EMC7, TBC1D31, CD40, ACO2, IGFBP1, HTR5A, EIF6, RMC1, ZSCAN2, DDR2, ZWILCH, ECEL1, NMT1, CSHL1, MRPS2, ZNHIT2, GAPDH, ZWINT,
CCL27, IER3IP1, ADAM10, GOLGA1, CDK10, RADX, PNMA2, LIG3, GUF1, PRLH, NPM1, CPA2, ZNHIT6, BBIP1, COPS8, HES1, COX7C, CTDP1, ZNHIT3, CCL4, ZNF787, NRG1, PATJ, ZSCAN5A, INHBE,
FXYD5, RSU1, HBB, PID1, B3GALT4, ZSCAN18, ZSWIM1, HS3ST1, NVL, KIF18B, HTR3A, ZNF79, HNRNPA3, FAM149B1, GUSB, FZR1, EDEM2, OXA1L, GUCY1B1, ADAM22

Down-regulated or lower (65):
ACO2, ALDH3A2, APBA1, ATF5, ATP2A2, ATP6V0C, BIRC7, BMAL1, CACNA1I, CAPRIN2, CARHSP1, CCDC15, CD7, CEBPD, CHRNG, CLSTN1, COMT, COPZ2, COX5A, CRTC3, CRY2, CTRL, CYP51A1, DGCR6L, DUT,
FBLN1, GNG5, GTF2E2, H4C4, HNF4A, HOXD11, ICAM1, ILK, KCND3, KIF22, LOC100170939, METTL4, MTCL1, NAV2, NCK2, NOC2L, NR0B1, NR0B2, NRSN2, NRTN, NUDT7, PLP1, PLSCR2, PMS2P3, PODXL,
PPP1R14B, PTMA, RFPL2, RFX1, RIMS2, RPAP1, RUSF1, SEC63, SLC27A3, SLC29A1, SOS2, SPPL2B, SQLE, TMEM267, TRPV6
